Organism: Homo sapiens
Source: Harmonizome dataset LINCS L1000 CMAP Chemical Perturbation Consensus Signatures
Set type: small molecule perturbation
Association: gene-small molecule associations by differential expression of gene following small molecule perturbation
Measurement: gene expression by L1000 assay

Increased expression (331):
ZMYM2, TIMM22, PIH1D1, GRM6, NPRL2, SLC37A4, IKZF1, FGF1, C11orf21, SLC2A5, IRS2, NIPAL2, ZDHHC6, RGSL1, BAHCC1, NEO1, DNMT3A, IKZF2, BIN2, MARCO, CACNA1H, PLSCR3, PPP2R5E, EI24, AIPL1,
SYCP1, ABCC4, CITED2, DMXL2, PIGL, SLC13A3, ASB13, VAMP2, MED31, COL4A5, GOLM1, CP, MECP2, PSG4, ARGLU1, CHD2, DNAJC22, LUZP2, IL9, ARHGEF18, MYL1, HMGB3, TPD52L2, DZIP1, ACAA1,
HOXC5, GRWD1, ZNF132, ZFYVE21, HSD11B1, HMGB1, RFPL3, ELSPBP1, FAM168A, NKAPD1, ARFIP2, NEUROD1, WHR1, CNR2, GALNT2, MINDY1, GTF3A, OGT, PGM3, KCNIP1, CARS2, SIK1, CXCR1, STAB2, FGG,
DOP1B, MPDZ, FTH1, AGAP1, LILRA2, TMED2, TBX21, INCENP, LILRB2, PSG6, DRAM1, MYH1, NUP107, PDPN, CD160, MYO7A, CD33, PPP1R13B, CACNB2, CCDC177, EPS15, TRPM8, RAB13, SERPINB13, HAO2,
SPINT3, DDAH1, ADO, GLYAT, CROCCP2, GLUD1, HLA-G, NR2F1, SNAP25, PIEZO1, DAXX, AHCYL2, SPOP, DHTKD1, LYVE1, LCT, CTBP2, HIKESHI, CDC37L1, PCCA, SRPK1, PCDHGA9, CHI3L1, SAP18, RECK,
GTPBP3, KCNN1, CYP27B1, INPP4A, SH2D3C, TDRD1, ROGDI, SLC22A8, LRRC40, STX6, ANKRD28, KCNJ14, FAM30A, ITGAM, RBPMS, OR10H3, RFPL2, UTS2, GSE1, UFM1, GON4L, DEAF1, CYP4A11, OR2S2, RFX5,
ZNF451, SCLY, CCL4, RRH, SLC1A3, SIRT4, CAB39L, TARBP1, RXRA, APLP2, BMI1, TAF1D, PRAMEF12, MAS1, ADCY6, GNA15, TNFAIP2, CELA3A, RASA4, RAB8A, METRN, PARP11, MICAL2, CLDN10, ZHX3,
LSM8, ARHGAP12, RABL3, KPNA5, MMP13, NQO2, FOXN3-AS2, FCGR3B, SSR2, NRTN, IL27RA, PRDX4, PRODH, INSL5, ATG10, MYO1F, HSDL2, DENND2A, ADGRE1, FAM32A, WBP4, ATP7B, ZNF140, OSMR, IL37,
NGFR, ZNF507, MT1X, CCZ1B, SS18L1, PCSK6, CASP1, PRIM2, RIN2, GRHL2, PLEK, QRICH1, AKAP8L, SLC43A1, ALDH1A3, KITLG, TNFSF14, NLRP2, MN1, MARCHF1, PSPC1, SRD5A1, RREB1, OBI1, CEP57,
COLQ, DYRK3, THAP9-AS1, ZBTB16, MAP3K9, GABRD, PHF20, WWOX, MYO16, CYP24A1, UBE2V2, C1orf21, FZD3, NUP210, LILRB3, MEX3D, NFE2, APTX, TUBGCP3, SEMA3C, GOSR2, ATF6, MT1E, RASSF1, POM121,
EIF5B, BTG2, BTBD18, TSEN2, TOB2, CADPS2, HOXB13, LGI1, KDM5B, LYN, MTMR8, DNAJC12, PRPF4, PMM1, BACE2, DKK1, PITPNA, KLF3, KIT, TEX30, RAB26, MYDGF, USPL1, CLGN, FBXO28,
RAB29, TDRKH, MFAP5, DNAJA4, VAV1, IFNA7, PSG7, DUSP2, OR12D3, ADGRE3, DEFB126, ZNF432, MT4, FNTB, KIF5A, LST1, WASF3, IFNA17, RACK1, RBL2, ZW10, SLC17A7, CSPG5, ZIC1, ATXN8OS,
TREM2, HDAC3, EIF2S1, DUSP7, IARS2, MFAP3L, CD81, GZMH, SMPDL3B, COLEC10, PPARA, CBFA2T3, RAB40AL, RTN3, NEUROD4, SEMA4C, PIM2, KPLCE, LGALS14, CD70, ITPK1, ZMYND11, AKT1, HCN4, PSMA7,
TSPAN32, PYHIN1, HOXC4, OR3A3, KRT38, ACOX3

Decreased expression (347):
RAB11FIP2, NOS3, TSHR, CASP7, CDH12, PLEKHA2, BMP7, GLI2, CSNK1A1, VDAC2, MAGEA10, VEZF1, GK3, ATP1B4, TMSB10, DAPK2, MMRN2, PIWIL1, CPLX2, CRYBA1, MAGED2, STEAP1B, TBX2, TRPM1, PELO,
PCNX2, CT62, SLC2A8, BMPR2, MTRF1L, TJP2, IGSF1, ZHX2, RGS13, NRIP3, ANKRD36BP2, BMP6, AKAP12, SYNGR3, GARNL3, LAMA4, ZBTB7C, TRAT1, STARD8, MYH15, RPS2, TOMM34, UBIAD1, MAGEC1, CD2AP,
CCNE2, TP53BP1, ISG20, ITGA8, VCX2, DOCK4, RETREG1, LRRC36, UBFD1, FAM107A, ZC2HC1A, JAM3, N4BP1, FST, TMEM87A, KIF11, GUCA1A, ANO10, CPVL, SLC7A10, NPPA, GALR1, TG, PIK3C2B, HGF,
RRP8, THAP3, FIS1, TONSL, ALK, BBX, FSD1, NKX6-1, NUP188, SIT1, C5AR2, SIRPG, IGFALS, EIPR1, NDST2, PBOV1, CHST1, TGFB3, FRMD4A, HMX1, ATP5MC1, GSK3B, SLIT2, ATP5ME, TNNT2,
NUP62CL, CDCA4, DLL3, FABP6, ACE, DSE, PLPP3, MC1R, POU6F2, ELN, FAM110D, EDNRA, CANT1, LIPG, SCGB1D1, MTMR12, NEBL, SLC28A3, CNTN6, TAF7L, NABP1, PPP1R2C, HAS2, GRAP2, CASS4,
EPHA5, SCARA3, NSFL1C, TRPV2, ITPR2, EPS8L1, MATN3, ADAMTS9, STAG1, S1PR2, TEX12, SUPT5H, MYO7B, ROBO4, MAGEL2, FRS3, CTNNBL1, CDV3, IFT22, ZNF106, ACP5, RIGI, GAPDHS, CYP2A13, MAGEA1,
ZNF165, PNPO, PCDHA10, COLGALT2, CDH5, GRIN2D, EXOC6B, PPP4R3B, EMP1, RASAL1, COL9A3, WNT1, RAMP2, SPO11, UTP18, CUEDC1, KIAA0040, DNAJC9, PDE3B, TDRD7, TUBGCP2, HEATR6, GTPBP10, TUBB2A, VWF,
PITX3, RAG2, LIG3, PPFIBP1, SEM1, GALNT3, TIE1, RNF128, RNF7, NETO2, MGAT4C, MRPS16, ANKRD7, DDX39A, HOXA6, HEXA, PNMA3, GIPC1, CD48, ZNF324B, TEAD1, PNMA8A, DPH2, RAVER2, FBXO40,
RPL28, DCPH1, LRRC17, EMILIN1, CXCR5, ZNF671, ZC2HC1C, ESM1, SAMD9, PTN, DOCK10, RNASE1, RSPH14, CFAP45, RAB11FIP1, EVI5, CCDC40, TPTE, PPP2R3B, NCOA3, WAPL, PIK3R4, ZBTB32, EFNA1, ZNF556,
RRBP1, MAGEB1, TEX13A, ICOS, PEF1, ZNF41, NXPE3, NR2C2, COG2, SLC22A17, CYP1A1, PCYT2, SLC4A10, SLC7A4, BTBD7, FAF1, NOTCH4, B3GALT1, NT5DC3, FOXD3, LINC00115, GLI1, EPRS1, GREM2, NPHP1,
NAGLU, GFRA2, MTG1, CPLANE2, SSX1, DNAJC28, INO80B, CABP2, OTULINL, ZNF787, RGS11, PKIA, RAB21, NOTCH3, MNMIP1, TH, MYH8, ADAM3A, NELL1, IL2, TOR1AIP1, KLK15, PIP5K1B, COX17, SHCBP1,
SPSB1, NEB, RBMS2, CRISP2, ELP1, GNAZ, MYL4, CDKN2C, DARS2, MYOG, RGS5, CTSC, SOAT1, H2AZ2, TENM3, MFAP1, NELL2, RRS1, FER, ASCL2, SSTR5, LINC00939, LONRF3, ROR1, ADGB,
EYA4, NDN, MYO5A, CENPC, PHF3, SMPD3, CDC42, DOLK, LIN7A, EPHB1, DRAP1, TMEM176A, MED14, AGFG1, NCOA1, PRDM13, CDY1, XIC, COIL, RPLP0, THADA, POLM, KLHL21, NR1I2, CSNK2A1,
ANKHD1, DNM1L, HK2, IDH3A, ACKR4, PSMB8, PITX2, DCAF17, ODAM, ART4, IFI35, DDRGK1, POMT1, QPCT, PHKG2, NPHS1, HTR6, SUPT4H1, PCGF1, TMEM212, KCNH1, CD74

Gene list: pravadoline
